TP53 (DataSet_01_38)
Homo sapiens, KnockTF

Method: differential expression after knockdown or knockout of a transcription factor or cofactor; direction is not given

Most changed genes, in the source's order (500):
GDF15, SPATA18, BTG2, CDKN1A, ACTA2, APOD, RRM2B, MIX23, SUGCT, BUB1, ISG20, LOXL4, TUBB2B, ASPM, CPA4, CDCA8, PIMREG, CNN1, CDC20, HSPA2, PRC1, KIF2C, TTK, PBK, CKS1B,
CDCA5, TOP2A, CCNB2, PDGFRL, AURKB, CEP55, KIFC1, CSRP2, TP53, BIRC5, TACC3, KIF14, TRIM55, MAMDC2, PAPPA, TRIP13, OIP5, CDCA3, PKMYT1, FOXM1, CLDN1, HROB, CCNA2, CEP128, CYFIP2,
CDCA2, NTNG1, TPX2, SGO1, CYGB, CEMIP, KRTAP2-4, ANXA10, GTSE1, TP53INP1, RPL39L, HMMR, TROAP, DPYSL4, SERPINE1, LAMA5, ASF1B, ANKRD37, TK1, ENO2, EFHD1, BGN, STIL, EDA2R, TIGAR,
PHGDH, MAD2L1, FAS, CENPF, NUSAP1, POLQ, CPXM2, MXD4, SESN1, CDKN3, AURKA, KRTAP2-1, PRRX2, PHLDA3, RDH10, PAFAH1B3, FUCA1, GM2A, CD83, MARCKSL1, IFIT2, FANCG, CCNF, AUNIP, PTGER4,
TM7SF2, FOLR3, RAD51AP1, UBALD2, MELK, FOXQ1, MXRA5, RNASEH2A, NEK2, EGR1, OCIAD2, CCDC77, TGFBI, TNFRSF10B, GMNN, CLCA2, UBE2C, XRCC3, PRR11, DTL, GGH, ZMAT3, TEDC1, HOXC8, FILIP1,
HSPA4L, ZNF395, FEN1, THAP10, CDH2, DNAI3, FOS, CIART, HASPIN, PTTG1, LIN7A, PTMS, IL11, RFC4, IFI44, RFLNB, SPARC, PTGS2, ITGA10, PTGER1, LYL1, ECT2, POLE2, JAM2, BAIAP2L1,
TENT5B, WNK4, ZNF219, SDSL, COL4A5, PHF19, ANXA3, LOC284023, LOX, GUCY1A2, BCL2L12, KNSTRN, C18orf54, SAPCD2, KPNA2, UBE2T, KLF2, ABI3, ALDOC, PDGFRB, TMEM79, H3C8, MCM5, ATAD2, SOD3,
RACGAP1, CENPM, DCLRE1B, OLR1, FIRRM, EGR2, HHEX, H4C3, MOCOS, PSMC3IP, CKS2, HES4, MDC1, RASD1, ARHGDIB, TNFRSF10A, MCM4, HTRA1, SPC24, DPYSL3, POLA2, KIF23, TBX2, MCM3, CENPU,
NUP85, CDC25C, RFC3, CHAF1A, NDRG1, FABP3, CENPA, PROS1, MRM3, SEMA6A, KNTC1, FOSB, TYMSOS, FEZ1, SLCO4A1, WDR62, PLEKHO1, EFNB2, PROSER2, ANGPT2, NUP107, CCNG1, MIS18A, CDT1, SMC4,
NFIL3, PDXP, EXOSC8, CENPO, LOC81691, BUB1B, APOBEC3B, RPS27L, ANKRD29, CXADR, TM7SF3, LEF1, CXCL12, SLC7A5, SGIP1, COL1A2, PODXL, LCP1, LIN9, BAX, RAC2, PPFIA4, GAS2L3, DNAJC9, IGFBP2,
SLC16A6, PPIC, FBL, MAP3K1, SIRT1, RHPN2, PTMA, WEE1, MALL, KDELR3, MFAP5, GSTA4, CDC25B, DIAPH3, RRM1, GAS1, FOXF2, RECQL4, LMO4, EME1, PARP2, FOSL1, H2AX, ITGA1, AZIN1,
ADAMTS19, EVA1C, LIPA, PLXNB1, IGFBP5, SFRP1, PFKFB4, PRIM1, LMNB2, ALG10, CHTF18, THAP11, EMG1, RHOB, CYP3A7, PTBP2, NUDT1, SERPINB2, CHAF1B, TMEM51, RAB3IL1, NHERF2, MCM10, BCYRN1, COLEC12,
SMYD3, FBXO5, FGF2, NUP88, DEK, SPC25, HSPB7, MR1, DARS2, DUSP12, PSRC1, REEP2, LRATD2, CLN8, OAF, CROT, MASTL, ASB5, KHSRP, NUP205, RRM2, MTF2, PRXL2A, LYAR, MYLIP,
NUCKS1, DEFB103A, EXOSC9, SLC25A10, PPM1F, NME3, LIX1L, NIF3L1, MRGBP, SPAG4, MTFR2, CD274, CNTROB, GADD45B, TTLL4, DCSTAMP, DEPDC1, GPSM2, WDR18, SAP30, H2AC17, TMEM47, CTSO, HIP1, BLM,
SNTA1, AAAS, MFAP4, MTBP, MAD2L2, C1orf159, CPNE2, ETS1, TGFB1I1, ZNF511, ISG15, GFOD3P, LRRC8C, STING1, TNFRSF21, TNFRSF14, PGPEP1, PTPRG, CRISPLD2, ELK1, RAPGEF6, VRK2, BAIAP2L2, PRDM8, PFKP,
CBX5, BARD1, TNFRSF10D, TMEM106B, TMED10, FAM3C, SEMA3F, LRRN3, AP1S1, CA9, TEAD2, HSPB6, LOXL3, RAD21, KCTD15, ACTG2, SHC4, IRX3, ECHDC3, PAGR1, ANGPT1, OSBPL3, ICAM2, DDX39A, DDIT4,
TWIST1, ADRB2, IFIT1, PRTFDC1, NAB2, GMPS, GBP2, ETV4, CASTOR3P, YPEL5, CRELD2, ARL2BP, RPA1, DKC1, MT3, RFWD3, ARHGAP19, EHD4, TBX15, SRRM2, LSM5, GRWD1, LIMS2, H1-10, PDK3,
LZIC, TTLL12, EXOSC2, KIF22, NUCLEOLIN, SSRP1, ANKRA2, GHR, CHURC1, DONSON, HK2, NPR3, AHDC1, RAC3, STARD10, MPP1, EGLN1, LSM3, BNIP3, TCIM, SYT11, FAP, PDLIM5, TMEM98, IFIT3,
DDIT4L, CD55, LGALSL, ESPL1, SOCS1, STK32B, RAD51, ACTR3, ID1, MIS18BP1, MAPK13, PHKA1, CD46, C6orf141, PHPT1, SGO2, UHRF1, AXL, DNMT1, RGS2, NHSL3, TUSC1, GARIN4, CDC7, GBP4,
VRK1, NUP188, YEATS4, VAMP5, ALDH4A1, ARL14EP, DHRS1, GBP1, PITX1, ID2, ZNF486, SARS2, APCDD1, DLEU2, MCM2, DYNC2I2, HES6, ZWILCH, ANKRD1, HSPB3, ENKD1, THBS1, CEP152, LUZP1, YWHAH
